BRD-K25737009_-666_PC3_24.0_h_40.0_um
Homo sapiens, Harmonizome dataset LINCS L1000 CMAP Signatures of Differentially Expressed Genes for Small Molecules

Set type: small molecule perturbation
Association: gene-small molecule associations by differential expression of gene following small molecule perturbation
Measurement: gene expression by L1000 assay

Increased expression (225):
1060P11.3 AARS1 ABHD4 ACBD3 AKAP17A AKR1B10 AKR1C1 AKR1C2 AKR1C3 ALAS1 ARFGAP3 ARG2 ARHGEF2 ARMCX3 ASNS ATF3 ATF4 BAMBI BLVRB BPGM BTG1 BTG3 C4BPA CA1 CA2
CARS1 CBLB CBS CCNL1 CCPG1 CD55 CDK2AP2 CDK5RAP3 CDKN1A CEBPD CEBPG CEMIP CHIC2 CLEC3B COPG1 CSRP1 CTH CTSL CXCL2 CXCL3 CYB5R2 DDIT3 DDIT4 DDX10 DLGAP4
DNAJB9 DNAJC3 DOCK9 DSG3 DUSP1 DUSP5 DYRK3 EDEM1 EDEM2 EDN3 EGFL6 EIF1 EIF2AK3 EPHX1 FKBP11 FOSB FOSL2 FOXO4 FYN GAB2 GABARAPL1 GADD45A GAREM1 GARS1 GFPT1
GMPPA GOLGA5 GOLGA8H GPM6B GRB10 GTPBP2 H1-0 HAS1 HECA HERPUD1 HMOX1 HSP90B1 HSPA13 HSPA5 HSPA6 HYOU1 IFI27 IFRD1 IGFBP3 IGKV1-5 IRF9 ISG20 JOSD1 JUN JUNB
JUND KDM7A KLF4 KLF5 KLF6 KLHL24 LAMB3 LARP6 LIMCH1 MAFF MANF MAOA MAP1B MAP1LC3B MARS1 MED8 MICALL1 MINK1 MIR22HG MKNK2 MKRN1 MMP1 MXI1 NDRG1 NEAT1
NEU1 NIT1 NMRK1 NR4A2 NRCAM NTRK2 NUCB2 NUPR1 OSER1 PAPSS2 PCK2 PDGFA PDGFRL PECR PELI1 PIEZO2 PLEKHM1 PLIN2 PMAIP1 PNRC1 POU2AF1 PPIB PPP1R15A PTP4A1 PTPN12
PYCR1 PYGB RAB9A RABAC1 RALA RAP1GAP RAPGEF2 RBCK1 RCAN1 RETREG1 RIOK3 RIT1 RNASE1 RNF19B RRAGD RYBP S100P SARS1 SAT1 SDF2L1 SEC23B SEC24D SEC61G SEL1L SEL1L3
SERINC5 SERP1 SFN SFTPB SHMT2 SLC1A1 SLC26A2 SLC33A1 SLC38A2 SLC3A2 SLC50A1 SLC7A11 SLC7A5 SLPI SPINK1 SQSTM1 SRGN STT3A SUCO SYNGR3 TARS1 TBL2 TCEA1 TFE3 TGIF1
TNFAIP6 TP53BP2 TRAM1 TRIB1 TRIB3 TRIM2 TUFT1 UAP1 UFM1 UGDH UPP1 USO1 VEGFA VLDLR WDR45 WIPI1 WSB1 XBP1 XPOT YARS1 YPEL5 ZFAND5 ZFP36 ZNF423 ZSWIM8

Decreased expression (260):
ASPM, CDC42EP3, NUSAP1, TGFBR2, FBP1, AGRN, NFE2L3, COL4A5, AK4, RNF128, CRYBG1, TFRC, CCND1, PPIF, LMNB2, CSE1L, KIF18B, TUBB, BIRC5, TNFSF10, ABHD2, LIPA, SNX10, CD14, S100A10,
CTSH, ACSL3, CENPA, LAPTM4B, CLEC2B, ACTN1, PA2G4, PBK, MKI67, CCNA2, TFDP1, YWHAE, SERPINE1, NUP210, SKP2, ARHGDIB, SLC16A3, G3BP1, NME1, OBSL1, HOXB2, TMEM158, THBS1, TNFRSF21, CCNF,
TPX2, FCGR1BP, POLR2L, GTSE1, H2BC12, IL1B, FHL1, PPIH, TRIP13, ANPEP, PROS1, AP2M1, NDC80, MCM4, PLK1, LGALS3BP, GINS2, RFC3, DHCR24, ASF1B, FBXO5, HMMR, DKK1, MCM10, DKK3,
C3, RRM2, CAMK2N1, DLGAP5, TOP2A, TCN1, DNMT1, SRPX, PRMT1, KIF11, MYOF, AZGP1, TACSTD2, LMNB1, BAG3, FGFR3, FANCI, SYNCRIP, MCM6, H4C3, CDCA8, HSPB7, SRSF7, RPIA, FOXM1,
TACC3, HPRT1, CDCA3, OIP5, CILP, MAP2K3, PRPS1, NAP1L1, KIF2C, LHFPL6, SH3BP4, MSMB, CXCL11, PTTG1, C7, ADGRE5, NRP1, TMEM14A, TMEM97, LAMA3, HJURP, ZWINT, SPDEF, TSPAN6, MYB,
MYBL2, PRKD3, MCM5, MCM7, ALCAM, BUB1, MACROH2A1, PCNA, SNRNP25, FCN1, TGM2, NAAA, CXCL10, CCNB1, STMN1, CDKN3, CKAP2, SERPINA1, GMNN, AURKB, LUM, CAV1, MAD2L1, CRIM1, CALD1,
FERMT1, BUB1B, SERBP1, MCAM, HES1, ALDH1A2, EMP2, GRN, IGFBP7, ECT2, HMGA2, MYBL1, LOXL1, RRS1, CETN2, CDK1, SMC2, TMPO, HOXA10, CCN1, CSF2RB, RGS2, NEK2, BIK, MCM3,
DHFR, VCAN, NR2F2, PLBD1, SORD, PLXNA1, NCAPG, PLN, ATAD2, ICMT, NME4, FEN1, ARL6IP1, CYFIP1, MYCBP, NAT1, POLE2, MCM2, CCNB2, SUMO3, NR2F1, FASN, TSPAN4, PCLAF, B3GNT1,
DUT, CENPF, RUVBL1, UNG, FHOD3, MSH2, CD44, CEP55, SPC25, NCAPH, H2AX, VRK1, CD46, EFEMP1, ATP1B1, ALDH5A1, SMAD3, SUB1, FJX1, PLOD3, KRT19, SLC2A5, ADH1B, KCNMA1, PAICS,
SNRPD1, CKB, CDC25A, COL4A2, QPCT, TNS3, CDCA4, ENO1, HOXB6, KIF23, MYL9, GLIPR1, MEX3D, RAD51AP1, RANBP1, MTHFD1, MARCKSL1, EBP, TYMS, CD59, FBLN1, PPT1, PRC1, POLR3K, MYBPC1,
DNAJC9, FOXA1, HADH, COL4A6, DUSP4, RRM1, NOP16, KIF20A, MMP9, NREP
